Organism: Mus musculus (genes given as human orthologs)
Source: ChEA3 benchmark signatures
Content: genes that go down after a single transcription factor is knocked out, knocked down or overexpressed (GEO study)

Genes (219):
MX2, H19, MS4A5, TFAP2C, DNAJC6, CSDE1, ZBTB1, ZC3HAV1, PADI2, SLC52A3, LXN, ST8SIA1, ZBTB44, KCNC2, MALAT1, SLC13A5, ZFP42, ATF3, RNASE9, VEGFA, OSGIN2, KLHDC7B, MIR23B, URGCP, ANKRD49,
CEP55, DDR2, PORCN, MME, H2AC1, LCP1, CHAC1, MARCHF7, KBTBD8, PTPRZ1, LRRD1, ETNK2, AQP3, TAAR3P, ECHDC1, TRAK2, WDR45, DKK3, CRTAC1, ATP11A, NFIB, MAP2, SLC47A1, GJB3, CYP4X1,
LONRF1, MIR675, ADAM3A, TET2, FBXO5, ZFP36L1, GABBR1, TBC1D13, ID4, CFAP36, NRP2, RNF213, CDC42EP3, NANOG, SMPDL3B, TMED5, CALCOCO2, SACM1L, LIN28A, ACSL1, STRN3, ZFYVE16, SERPINA6, CALML4, HCK,
CPSF4L, SPTBN2, PGAP6, INHBB, PDK4, ATP11C, SLC6A15, KLHL28, MIR182, ATP8A1, PRDM14, SMC6, ZYG11A, SLCO4C1, CETN3, COPS2, PIP4K2A, TRPA1, CALB2, PLAGL1, CREBRF, MBIP, SMC2, KLF4, LNPEP,
UBE2V2, DEK, SGO2, TFCP2L1, PDCD10, GSS, WSB1, PRR13, TMEM41B, TBX3, KMT2C, ERBIN, ADGRG6, OOEP, UBXN11, ARHGAP5, LARGE1, GJB5, RSBN1, PRKAR2B, STARD8, KIRREL1, RPGR, CST9, KIF18A,
GABARAPL2, DNER, DCP2, TYW5, KIT, ACBD5, NID1, SLC30A2, CKB, REV3L, HESX1, ITPKA, ENPP4, SSTR2, ATP13A3, LY75, POLA1, CNTRL, LRPAP1, GIN1, ATRNL1, UBE2A, CASP8AP2, HTRA1, RBM47,
ADGRD1, SLIT2, TRIM23, SCCPDH, PALS1, SUCLA2, IL1A, ATP2B4, ACAA2, SMC5, ATP1B1, PCSK6, WFDC2, NAPSA, PP2D1, EMC2, MINDY3, ECHS1, SPIC, GRIK3, TMEM200C, ATXN3, ALDH1L1, SMAD7, SFN,
TAOK1, FXYD4, TMBIM1, MRAS, NKAIN4, PIGH, NUP62CL, TCL1A, TUBB3, EOGT, FANCM, ITGA9, ICA1, MACROH2A1, ROCK2, CPD, ESCO2, ZFYVE9, TRH, SLC15A1, GPRC5D, CHPT1, S100A10, HCFC2, LRCH2,
ADGRF2P, SLC39A11, DMXL1, MIR7-1, KRT17, SLC7A1, METTL25, NUAK1, GMDS, TRIM75, PTPN4, ZBTB10, FAM81A, LCE3B, HMGB4, CKMT1A, MITF, HORMAD2, JAM2

Experiment: LIN28A KD MOUSE GSE37113 CREEDSID GENE 1751 DOWN
